Set: GSE156067 PCOS Day7 Hs SubcutaneousAdipose
Species: Homo sapiens
Database: Enrichr library Diabetes Perturbations GEO 2022
Study: GSE156067
Set type: genes differentially expressed in disease samples or models against controls
Resource: https://appyters.maayanlab.cloud/#/Gene_Expression_T2D_Signatures

Up-regulated or higher (215):
ABI3BP, ACAN, ACTC1, ADAMTS14, ADGRF5, ADRA2C, ALDH1A1, ANGPTL7, ANKRD1, ANXA10, APCDD1L, ARAP2, ASPM, ATP1B1, AURKB, BDNF, BMP6, BRINP1, CAMK1G, CAMK2N1, CARMIL2, CD177, CD1D, CEMIP, CFH,
CFHR1, CFHR3, CHRM2, CHRNE, CLIC3, CNTNAP3, COL11A1, COL8A1, COLEC10, COMP, CPNE5, CPNE7, CPXM2, CSRP2, CTAG2, CTAGE4, CTXN1, CYS1, DACT1, DAW1, DKK1, DLGAP1, DLX3, DPYSL3, DSC3,
EDN1, ELFN1, ELN, EMB, EPHA5, ERBB4, ERG, ESM1, ESPNL, ETV4, EVA1C, EXTL1, EYA4, F2RL2, FAIM2, FAM153A, FAM167A, FGL2, FMN1, FMNL1, FOXC2, FOXF1, FOXL1, FOXL2, FOXO6,
GABRA5, GALNT5, GDF10, GJA3, GPSM3, GREM1, GREM2, HAPLN3, HGF, HHIP, HRH1, ID1, ID3, IGFN1, ISG20, ITGA11, ITGB8, ITPRIP, KAZALD1, KCNT2, KCTD16, KLF2, KLF5, KLHL13, LBH,
LGR5, LRFN5, LTBP1, MAGEL2, MALL, MAMDC2, MAMSTR, MCTP2, MEX3B, MFAP2, MKI67, MKX, MRAP2, MUC13, MYCT1, MYOZ1, NCAM1, NCKAP5, NEK2, NOG, NPAS1, NPAS3, NPTX2, NPY2R, NRXN3,
NT5E, OLFML2A, OLR1, OXTR, P2RX5, P2RY8, PCDH10, PF4, PGR, PKMYT1, PLAT, PLCB4, PLEKHA6, PLXNA2, PMEL, PPFIA2, PPP1R3C, PPP4R4, PRKCZ, PRKG2, PRR15, PRRX2, PRSS12, PRSS3, PTGS1,
PTN, PTPRO, PTPRZ1, RAB39B, RAB3B, RAB3C, RAD54L, RASSF7, RGCC, RGS4, RGS7, RNF103-CHMP3, ROBO4, RSPO1, RXFP2, SAA1, SAMD11, SAMD3, SBSPON, SCG5, SCN2A, SCN3A, SCN9A, SCUBE3, SEL1L3,
SERPINE2, SFRP1, SGCA, SHROOM2, SLC8A1, SMAD9, STEAP4, SULF1, SVEP1, SYNDIG1, TBC1D3, TCF21, THBD, THBS1, THSD4, THSD7B, TLR4, TMEFF2, TMEM130, TMEM200A, TMEM25, TMEM26, TNFRSF11B, TNXB, TOR4A,
TOX, TRH, TRIM14, TRPC6, TSPAN8, TXLNB, UBE2C, UNC13A, URGCP-MRPS24, VASN, ZG16B, ZNF365, ZNF385D, ZNF536, ZNF709
